Organism: Homo sapiens
Source: Enrichr library LINCS L1000 Chem Pert Consensus Sigs
Set type: genes differentially expressed after treatment with a drug or compound
Resource: https://maayanlab.cloud/sigcom-lincs/#/Download

Up-regulated or higher (249):
BNIP3L, NHERF1, MYD88, IGFBP3, HSD11B1, BAALC, PFKP, SLC2A3, BST2, MUC4, HSPA8, CDC42, UGP2, HSD17B2, PLPP3, FAR2, SAP30, HOXB7, GLIPR1, MAP4K4, SCRG1, COL4A6, TCN1, DYNLT1, EFHD2,
GPM6B, CLCA4, FZD10, HMG20B, CA2, SCGB2A1, JADE2, SPRED2, CD200, CEACAM7, CRYM, DUSP6, KRAS, HSPA2, COL4A5, GSTO1, P4HA1, HPGD, PTPRN2, PRDX2, ITGA6, FRAT2, SRGN, MAP2K6, ENO1,
NAT1, OAT, HBB, HOXB2, ESR1, CASP7, BMP6, PARP4, DNAJC12, ZMIZ1, UGT2B28, S100A12, NES, MYCBP, BNIP3, NDRG2, ADM, NET1, HMOX1, PNP, ERO1A, SPARCL1, NPY1R, FA2H, WNT5A,
MAST4, MALL, BCL2A1, MMD, PPP1R3C, BMPR1A, ARL3, ZCCHC24, ADD3, MMP10, ABCA8, ACKR3, NR2F6, HEPH, UGT2A3, PCK1, FANCL, LY6E, SCGB1D2, EGLN3, IL1R2, HSD11B2, PBLD, MECOM, CEACAM1,
ATP5F1C, ABCG2, SORL1, OAS1, PLK1, IMPA2, CEACAM5, NDRG1, A2M, BDH2, SMAGP, TNFSF10, FAM13A, ALDOC, CFH, MUC5B, PPBP, HGF, PSRC1, CXCL14, HILPDA, IFITM2, KRT19, SLC6A8, SELENBP1,
PSD3, CBR3, AK4, TMEM14A, AGR2, RBM3, PFKFB3, LPAR1, DHRS9, ACSL5, LMO2, ATP9A, MMP9, FGFR3, GPI, SELENOP, TMT1A, SLC26A3, CDC42EP4, PI3, JCHAIN, MNAT1, SLC4A4, PRDX3, PGAM1,
KCNJ2, TYRO3, RASA1, TPBG, LMNB1, FXYD6, DOCK4, IARS2, RGS2, EFHD1, EYA2, PLAT, LPAR6, CTSK, GABRP, PDLIM4, NARF, EPN2, ADH1C, PROM1, SERPINB1, ZNF395, IFITM1, JUP, VAMP8,
ISG20, APOBEC3B, XPNPEP1, GALNT12, ENO2, FERMT1, PKM, S100P, B4GAT1, SATB2, SALL1, PLIN2, GCHFR, ACVR1B, MBOAT7, CRIP2, FKBP1B, JPT1, CDA, TSPAN12, MXI1, PLIN3, ITM2C, KDM3A, FSCN1,
PRKACB, LYRM1, PLCXD1, ZMYND8, PARP2, CDC20, ECI2, NLRP2, WFDC2, HPRT1, ID1, GDI2, ANO1, CASP10, NTS, CTSC, POLE2, NRGN, SERPINE2, CSTA, CTSS, COL3A1, MYLIP, ACP5, EVI2A,
SERPINB3, HNMT, MARCKSL1, SEMA4C, CD58, SLC1A1, CD9, PDGFRA, RHOF, CRIP1, DIXDC1, TOX3, SERPINB6, SDC2, MFHAS1, IL4R, LTBP1, ID4, CYB5R2, RARRES1, CA12, PGK1, ADGRE5, ANPEP

Down-regulated or lower (237):
ASNS DHCR7 ZNHIT6 GADD45B FADS1 PEG10 GLS PTGER4 SFTPA2 YTHDF1 NAMPT ZNF451 GPR183 TWIST1 LONP1 ACSL1 TSC22D2 SC5D PILRB ARHGAP29 FLRT3 ACBD3 ACSL3 MID1 SLC7A5
IRS2 MYH9 FADS2 DUSP14 SLC3A2 CDKN1A CYP1A1 TSC22D3 THBS2 NPC1 GADD45A CST6 TACSTD2 CPVL SHOX2 RRAGD NDUFAF3 LDLR PANK3 RGCC TGFBI NPY SFTPC HLA-DQA1 TTC39A
HSPA4L RBM26 EIF1AY UGCG GNAS SLC25A1 HMGCS1 CCNL1 CD1E IDI1 SLC2A6 DKK1 SELL MOK VTCN1 TNFRSF10B ABHD4 SRSF11 NKX2-1 ENOPH1 HACD1 PLA2G4C NXN HSPB8 REG1A
HEG1 ARMCX1 LEF1 SCGB1A1 SETD2 RDH11 LAMP3 GOLGB1 FAM50A CEMIP PPP1R15A KIF1A RWDD1 CCN1 NPIPB3 NAA15 CRISPLD2 TMEM131L EWSR1 MAOA HSPA9 ANOS1 SLC7A1 GPNMB FILIP1L
DLC1 NBPF10 IGLL1 GEM CCN2 FDPS MTCL1 CRY1 SFTPB AKAP8L EIF4G1 IL7R LIPG EDEM1 SPOCK1 CCL2 DEPP1 EIF5B TMEM259 FOXO3 FLNA INSR AMOTL2 E2F2 PCK2
LSS EZR KLC2 ME1 CEBPD MAMLD1 ASS1 CCN3 ARG2 SLC34A2 KDM5D SYBU SLC7A11 ZMAT3 HMGCR EEF1A2 IL1B ZBTB16 DNAJC2 MGP FOS IL6 CTSH PNMA2 YBX3
SERPINB2 MDM2 CXCL2 CAP2 LMO3 EDN1 CHD1 F3 SIGMAR1 EFEMP1 ZNF331 CYP4B1 ICE1 SGCE CYP51A1 TNFRSF12A NNMT C3 CADM1 PMAIP1 UCP2 LSM5 IFRD1 NSDHL SCG2
COL11A1 MAP9 SQLE PER1 PPL SREBF2 SLC12A8 CYP1B1 TRIB3 COPG1 GDF15 LMCD1 SIK1 KCTD12 SHC1 UBR4 DNAJC6 ATF3 CHERP CCDC86 RABGGTB UBAP2 MYO1B DNTTIP2 BEX1
SLC7A6 AREG PAIP1 FASN ARID5B RPS6KA2 TIPARP APOLD1 CDH6 THBS1 SLC19A2 INSIG1 AHCYL1 LDHB FKBP5 SLC1A3 MYH10 MSMO1 RELB DHCR24 ITGA3 MBNL2 CTTN TM7SF2 TUFT1
FOSB TUG1 CYBB ELOVL5 MYC PLA1A SRRM2 IFT57 SCD OGDH PSAT1 AEBP1

Set: endo-IWR-1
